# SEMA3F

Organism: Homo sapiens
Source: Harmonizome dataset LINCS L1000 CMAP CRISPR Knockout Consensus Signatures
Set type: gene perturbation
Association: gene-gene associations by differential expression of gene A following perturbation of gene B
Measurement: gene expression by L1000 assay

sema domain, immunoglobulin domain (Ig), short basic domain, secreted, (semaphorin) 3F. The semaphorins are a family of proteins that are involved in signaling. All the family members have a secretion signal, a 500-amino acid sema domain, and 16 conserved cysteine residues (Kolodkin et al., 1993 [PubMed 8269517]). Sequence comparisons have grouped the secreted semaphorins into 3 general classes, all of which also have an immunoglobulin domain. The semaphorin III family, consisting of human semaphorin III (SEMA3A; MIM 603961), chicken collapsin, and mouse semaphorins A, D, and E, all have a basic domain at the C terminus. Chicken collapsin contributes to path finding by axons during development by inhibiting extension of growth cones (Luo et al., 1993 [PubMed 8402908]) through an interaction with a collapsin response mediator protein of relative molecular mass 62K (CRMP62) (Goshima et al., 1995 [PubMed 7637782]), a putative homolog of an axonal guidance associated UNC33 gene product (MIM 601168). SEMA3F is a secreted member of the semaphorin III family.[supplied by OMIM, Mar 2008] (NCBI Entrez Gene Database, 6405)

Increased expression (249):
GNAS PUF60 NIBAN1 PRAME DLK1 LTF LCN2 LGALS3BP SNCA MAGEA3 LGALS1 PLEKHB1 PLBD1 PCP4 IGFBP2 ARPP19 PTN KRT7 S100P POLG2 SRPX RNF167 CDC20 RRAGD NCAM1
MYBPC1 TCN1 RELB SCG5 MXRA7 MMP7 GYG1 TFF1 TARP OLFM4 PAK1 MX1 GRN IKBKE MSRB2 IRS2 LDB3 DNAJC12 TLE4 EEF1D KLK11 ATP8A1 FCN1 SLC39A4 HERC5
SERPINE2 MB ITGAM PDZK1IP1 MAGEA12 TNIP1 DES SVIL CKM QPRT TNIK IFI35 TNNC1 IFI6 ACP3 SOBP MLF1 FEZ1 ACTC1 CST3 SLC44A4 TIMP1 G6PD ENO3 IFIT1
VLDLR FOSL2 CCL5 MLPH ODC1 AKAP12 RPS4Y1 TGFBI PADI2 GLOD4 CCL15 ERCC1 CRYAB ASNS IL2RB LSP1 ARID4A STK26 S100A12 VCAN COCH APOD OAS2 TPD52L2 MRPS2
CAPNS1 SGCB CLTB TNNT1 QSOX1 PBXIP1 SORT1 GPI QPCT IL32 IFI30 MAGEB2 KYNU RRP12 GREB1 TTN ASS1 MT1F MYL6B PRKCZ MAGED1 HSPB7 RBM42 HBD SYNM
USP18 PSAP ARPC4 VPS51 MYO1F KLK12 PRMT1 GLB1L2 CAPN3 AMPH NKX3-1 SMPX UCHL1 PRUNE2 TATDN2 ANXA6 ELAPOR1 CREB3L1 POMZP3 BABAM2 TNFSF13 CNOT4 LZTS3 TNNC2 PIK3R1
BCAS3 MDH2 HERC6 SERPINB6 MYL1 GDF15 C1orf115 ERP29 LPIN1 ARF3 KLHL41 HACD1 SLC4A1 PLD3 RAP1GAP2 SLC18A1 VGLL4 DNAJB2 DNAJC7 OAS1 TADA3 SLN FXYD1 ATP6V0D1 NUCB1
MLF2 GABRP ADGRE5 HIRA JCHAIN SELPLG TGFA POLR2I TAPBPL FXYD3 MX2 RNF125 TBCB GSTT1 GPD1L TADA2A TESC OXTR S100A11 MAGEA1 ACTN2 IFITM3 PIK3CD FHL1 TMOD1
CASQ2 IRF9 LMCD1 DHCR7 JPT1 ATF4 ETFB CYBRD1 PRPF6 PACSIN2 ADO RORA PNMA2 GRIA2 TMEM255A CKAP4 PNMA8A SEC16A LGR5 ATP5F1E LRRN3 KRT18 POLDIP2 PCYOX1L RBCK1
SARS1 EFHD2 COLGALT2 HLA-A TUBA1A TRMT2B NIPSNAP1 NXN FAM171A1 SLC12A2 NDUFV1 GDPD5 LAMC2 CTSG AGR2 ELF5 MAGEA10 CHRNA1 MAD1L1 INPPL1 SST CSRP3 STX8 C5AR1

Decreased expression (250):
ADIRF TIMP3 RGCC TMT1A ESR1 CAV1 MMP1 SLC39A8 BEX1 CTNND1 THBS1 CA2 DCPH1 SLC26A2 ARHGDIB TBC1D9 EZR CD40 KIF14 CALD1 CLEC2B THBD DAPK1 TFPI RGS5
ARHGEF12 TFRC ID1 DUSP1 MET CDH1 LEPROT RIDA ID3 PHACTR2 ITGA6 SLC1A1 CHEK2 HELLS CDK14 CAV2 EMP1 CBX1 SERINC5 SDC2 SCGB2A1 CRIM1 TFDP1 PAPSS2 MECOM
STOM ABCD3 MAP7 TEX30 OLFM1 PLK1 CNN3 PLPP3 ENPP1 APOA2 BCAR3 ZNF423 LIMCH1 PCYOX1 SLC38A2 MPZL2 CXCL9 KIF23 EXOC5 TOB1 WEE1 LMAN1 NNMT ASPH CXADR
TMEM230 RHOB CXCL14 SCAF11 RIN2 ADM SCD RAPGEF5 LDB2 HNRNPA3 APOLD1 PCK1 CHD9 RDX MTCL1 FUBP1 CD9 PTPN13 LOX PLSCR4 EIF1AX NEMP1 IRS1 CEBPA LYPLA1
TMEM126B DAAM1 MYO1B CYP26B1 NELL1 DAB2 SLC20A1 CPM ADGRG6 CCNC SLC30A1 CARMIL1 NDUFB6 TOR4A RBBP8 RARRES2 VEGFA HACD2 TMEM243 SRGN WSB1 PTK2 ADH1B F2RL1 CPB2
SEH1L MNAT1 RPS6KA5 ACOT13 ITGA2 KIF5B EEF1E1 ETS2 TAF9 OIP5 ERG LMO2 EMX2 SLC14A1 CST6 SGPP1 PCDH17 TCF4 SWAP70 PURA TPD52 SGK1 NDUFA6 FLT1 RTN4
CCNE2 TGFBR2 CCN2 CRYZ DKFZP586I1420 PRKD3 ABLIM1 SPC25 RMND1 SIK1 OSMR GJA1 ARHGEF10 FAM107A ACYP1 PKP2 CALCRL EFEMP1 NDNF SLC39A6 SLC16A1 LPAR1 MAN2A1 ADD3 COL11A1
KRAS PAPSS1 SEPTIN10 MCM2 RGS13 SRPK1 EPAS1 ADGRF5 PNN ESM1 MRPL13 PODXL SERPINA5 PLEKHF2 PRDX3 PLS3 LAPTM4A ENPP2 GCK VTN SLC3A1 EML4 SDC1 AHCYL1 HNMT
CNIH4 CEP43 PALS1 PSMD11 TAGLN PBK GLTP ID2 ZWILCH BCAT1 TBL1XR1 OSBPL3 TNFAIP6 RABGAP1 LTBP1 DCAF10 GAS6 PLAU NVL IPO5 POLE2 ACSL4 ITSN1 CDH11 TDP2
APOC3 CRABP2 ST3GAL1 SPARCL1 ABHD6 EMC2 KIF18A RBM3 BTG3 LIMS1 FOXF1 SNAI2 IGFBP4 LRP8 MOCS2 VDAC1 NEDD4 PLS1 ABCG2 MTRR SMIM8 DENND1B CA12 GLCE ADGRG2

Link: https://ncbi.nlm.nih.gov/gene/6405
